Organism: Homo sapiens
Source: Harmonizome dataset Carcinogenome Chemical Perturbation Carcinogenicity Signatures
Set type: small molecule perturbation
Association: gene-small molecule perturbation associations by differential expression of gene following small molecule perturbation
Measurement: gene expression by L1000 assay

Increased expression (928):
PPP1R13B, HSPA1A, DNMT3A, UBE2L6, SH3BP5, TEX10, HEBP1, TREM1, NR1H2, SOX2, CCDC92, LCN2, OPRK1, NMU, HLA-DMA, RPL39L, TRAPPC6A, TESK1, BAMBI, MYBL2, DPH2, SH3D19, ADRB2, CPSF4, ETS1,
GHR, FAIM, IFNAR1, RAI14, RFNG, EDN1, PPARG, FZD1, PRKCH, TMEM35A, MSRA, GPER1, RSU1, IL1B, FUT1, MEGF6, EPHA3, EVL, NOTCH1, CTSD, LPAR2, COL11A1, PSME3IP1, SLITRK2, GPC1,
SHROOM2, SQOR, ERI3, ARAF, TMEM109, CALM3, BUB1B, WASHC5, GABRA3, PLA2G4A, SOCS2, LY6H, ZNF132, MCOLN1, RUFY1, NGRN, HSPB1, ITFG1, RAB1B, PTK2B, DFFA, AGPAT2, GPR50, LGMN, PALM,
TLR3, PPT1, ZNF423, CNTNAP3B, TEX13A, HCAR3, CAB39L, HEMK2, UCP1, PSMD9, AP3B2, EPS8L1, CORO1A, SHB, PRKX, ARMH3, CRELD2, NDST3, SORCS3, ARL4C, RBKS, SYNPO, STMN3, ADGRG1, TLR4,
EPN3, ITSN1, PAFAH1B3, LAMP3, SLC30A4, NEU2, GBX2, PTPRC, MECR, SFTPD, ESRP2, FEZF2, DENND1A, CLIC3, BNC1, CHN1, KCNK3, TERT, SYNJ2BP, BRINP1, JHY, SLC16A2, S100G, PSORS1C1, PRKAG2,
PLP2, TGFB3, LSR, PRDM14, GABRG3, GRHL2, RTL10, IKZF2, RNF103-CHMP3, GFOD1, MTNR1A, TCEA2, FAT4, UTS2, SLC68A1, ANGPTL2, VGLL1, SCRN3, HOXC10, UNC13A, CCL2, CUX2, DYRK3, HPSE, HSF1,
H2BC21, THAP4, TFAP2A, VEGFB, FOXM1, CHAC1, HCRT, PPP1R7, S1PR2, CIAO3, FBXW4, CNGB3, MOCS1, GABRA4, BARX1, MAPK10, KL, B3GALT2, ARMCX5-GPRASP2, SMIM40, BZW2, ZNF135, STAP2, TMEM140, EPHX1,
SPRYD7, GAS6, P3H2, S100A14, RIMBP2, COTL1, SYN3, NCF2, MYOZ3, OXCT1, RND3, FLT4, CRIM1, LRRTM4, TBC1D2, NHLRC2, POU6F2, FSCN2, ERC2, SPTLC3, ZC4H2, CCNA1, CALB2, SLC35F6, GJB5,
HTR3B, TP73, MAPK12, LAMA4, HOXA2, SOX18, PDE6D, CD200R1, MAPK9, GNAT2, DDX25, SLC27A6, THOC6, SEMA3E, NOL3, PRR15L, CPLX3, CNBP, KIF26B, IPO13, PRR36, B3GALT5, TRAPPC9, CHST4, DGKB,
LAGE3, RYR2, TIMP2, PSG11, SHISAL1, GNG12, TSEN2, CRMP1, BFSP1, H1-5, ST8SIA3, ATXN10, GRIK4, ART4, SEMA3D, MMP2, PSG2, LPAR3, ICAM5, KCNA4, STX4, PRDM9, IFT54, NVL, PDE6H,
IRGC, CPM, KIAA1549L, PTK2, VSIG10, CYP39A1, GHRH, CKMT1A, PRDM16, PPDPF, DPYSL4, FGFR2, HTR2C, LSAMP, COL19A1, ST3GAL5, TBX6, RNF44, GPATCH2L, COLEC10, PCSK2, ADRA1B, IMPG1, PTMS, KCNB1,
NEUROG2, KLF8, CYP26A1, TMSB15C, AP2S1, CTNNBIP1, CCRL2, OTUD7B, CACNA2D2, MMRN2, SLC5A7, SCARF1, APOE, TMEM40, GRIA1, DECR1, KANSL1L, KLK10, DUSP28, CLEC5A, PLA2G2F, BAD, FOXF2, H2BC6, KIRREL1,
MSR1, CNKSR2, PIK3CA, CLTB, GLT8D2, CEBPD, CAPN1, VSX1, CWH43, QPCTL, FGD1, HTR1E, NLGN1, WNT7B, ESRP1, LMAN1L, AJAP1, ZDHHC24, UBTD1, TBX10, ODAD2, GPRASP1, GPR32, NKX3-2, MAMLD1,
TRADD, FAABTP, CHIA, XRCC3, ULBP1, SCD, CSTPP1, MAGEB3, RAD21L1, DGKI, TAGLN3, TMEM156, AOC1, THEM6, VPS52, MID2, PCDH11X, C5AR2, PCDHGA11, SLC6A9, PCDHA6, RAB3B, AP2M1, CTNND1, HTRA1,
TMEM212, SPACA9, ST8SIA2, TAS2R9, ANO2, WDTC1, NUDT9, LIN28A, GSG1, LRRN2, PSPN, CBLN1, DPYSL3, ZNF492, BANF1, HCN4, RNPEP, NMBR, SCTR, SPTBN2, F2RL2, BICDL1, CCL4, NALF1, ACADL,
PSG4, TBX1, GRTP1, MARK4, MCCC1, PCDHA9, TWIST1, CASS4, UST, DUOX1, CYSLTR1, FSHR, ZFP69B, MAGI2, ARMC9, GPR65, ATP2C1, PROCR, NPDC1, TMEM160, GABRR1, FCHO1, MAPK11, CIAO2B, DYNC1I1,
MYCT1, SARM1, COL1A2, KLHL1, ARHGAP8, NPVF, HBEGF, KCNIP1, CRYBA1, PLCD1, PDYN, OR3A2, RAB13, NTN3, RTL8A, MC5R, S1PR5, GDAP1, KAT2B, DKK3, MMP24, FAM204A, ATF7, BCL2A1, CEP63,
PTTG1IP, MOB3B, STXBP6, USP53, GTF2F2, TMLHE, HS3ST3A1, KCNA2, SDHB, TAC3, TSC22D3, TOMM34, SIRT5, LOC105379278, SLC2A11, RALA, BMP5, ZFTRAF1, ATP11B, TRHR, TRIM2, GPATCH8, ABCG4, ADI1, SLC34A2,
ZIC3, MAPK3, ADAM18, SLC26A4, IMPG2, GUCY2D, DCC, MYCN, TIMM17B, PLEKHA1, TDRD3, PCDHA2, LUZP2, PARVB, NCS1, DBN1, POLR2K, PCDH8, KCNC3, PHACTR1, ELAVL4, PHKG2, HIKESHI, PDE11A, GFUS,
CTAGE1, NIPAL3, SDC1, PAX7, RFPL2, CEP162, STON1, MAP7D3, PCBD1, CNPPD1, POLR2E, HIF3A, CAV1, OPN1MW3, KCNH6, ANXA8L1, ACOT7, CLIC5, PORCN, DOK2, TREH, ARF3, GPR176, HES2, DRD1,
IRF2BP1, PSG3, SOX3, ZBTB3, NHERF2, PRAMEF10, CHRNB4, F8A2, HPCAL1, DNTT, NFKBIE, MTERF3, PDE9A, SMPD3, LAP3, NPAS1, KLK11, GPR20, SECTM1, EXT1, CAMK1D, MDFI, HYAL4, PTDSS1, ATP6V1H,
IFNA5, CSPG4, TBX5, GUCA2B, TRPV6, CEP70, ACKR2, CDK5, UBQLN3, DCAF13, YWHAZ, DSE, SLC27A3, RIPPLY3, HS3ST2, SOX21, MYH15, NME8, SPINT1, DNAJC28, FRMD4A, TRO, IFNA2, SLC1A7, RXFP3,
BSCL2, TSPAN4, BCO1, CDH6, HCRTR1, GPALPP1, FBXO40, KRTAP9-9, HERC6, GABRG2, CCNJL, CLDN14, CEP72, TBX4, DNAL4, STAU2, RAMP2, FXYD3, CUEDC1, PLCE1, UPK2, CDC42EP3, ELAC1, KRT3, BTNL2,
MEST, ARHGAP28, KIAA0408, SLC14A2, ARMCX4, KLHL7, GNL1, NUCB1, CALCR, BOP1, SBDS, JCAD, TRAP1, TRABD, CUL3, RNLS, RPGRIP1L, LHCGR, ECM1, PPL, KIR2DL4, CEP104, TMEM268, ISYNA1, RFX3,
TAS2R7, PTTG2, EDN2, WRNIP1, PTGS2, SCIN, FIS1, PARP8, ANKS1B, PHF24, PLEKHG6, TSPO, TRPM8, MAF, BRMS1L, FBXL2, SCT, CNTNAP2, GRB7, STIMATE, DRAM1, RAPGEFL1, CYB561, C2CD2, ZNF749,
ITGB3, DGAT1, LMO3, GRM5, PSMC3, NANOG, CELSR1, TRPC3, SCN3B, TACC2, MTMR7, DNAI4, TLX3, RBFOX2, PBX3, TMEM222, CDH12, FGF14, KALRN, ZNF154, CCDC144A, ZIC4, MAD1L1, ACKR3, FRRS1L,
MAGEA8, PAX1, SLC18A3, VAC14, FLRT3, EML1, MMP16, FCGR2B, GJB3, KCND2, IRF6, PPIE, LHFPL6, PRKRA, PNKP, TAS2R16, LINC02854, CABP5, MGMT, TRIM46, ANKH, USH2A, CAV2, EVI2A, KRTAP5-3,
HDGFL3, EPHA5, NUDT11, SLC15A3, OLR1, OR2B2, CD300A, ACTL6B, PCYT1B, ALOXE3, RGS19, GADD45A, RAB21, ARHGEF9, MTFR1, FAAP20, GRAPL, CDH10, PTPRK, HOXB8, PITPNM3, RMDN3, DRD3, TENT4A, PMFBP1,
GJA1, PSG7, EMP2, ZNF257, DLGAP1, SHH, LGALS12, PTCH1, FN3K, SUSD4, DMRT1, MLF2, RIC3, PRSS12, DNAAF3, TEP1, FGF5, ZNF141, NPHP1, PLPPR4, DYNLT3, P2RY4, VN1R1, GDAP2, BCAM,
CNKSR1, HRAS, ZNF471, VAMP7, GPR6, SHANK2, MYH1, HSPA1B, PALMD, KANK3, ZBED2, GUCA1ANB-GUCA1A, TOP6BL, NSG2, GLRA3, NKX2-1, KCTD13, KCNJ15, GJD3, CAMK4, COL8A1, AVEN, CACNB3, ISL1, SMYD3,
LOC124905743, VPS28, MYEF2, NLGN4Y, BEAN1, IL5RA, TEX11, KIR3DL1, KCNAB1, NSDHL, SPACA1, PBOV1, MAGEC3, SPAG7, GNB2, LRIT1, SULF1, CHRDL1, JPT2, RNF5, HRH4, KIR2DL5A, SNTG2, TLN2, OMP,
IFNA8, BTC, CHST1, ADCY10, NRXN3, STYK1, TMEM100, KCNJ2, RIDA, ISOC1, BABAM2, DYNC2I1, CA5B, OTUB1, ADAM20, GRM7, RAB43, CIB2, PF4V1, SYT13, NDN, PRH1-TAS2R14, GCHFR, PRKN, OR5I1,
JPH3, PDZD7, SPOCK3, RFPL1, KIFC3, TPO, IFNA6, LRCH1, GFOD2, NFIX, TRHDE, CTSO, ZNF415, TMED9, ATP8B3, MORC1, FAM246A, WNT5B, NXF3, DEFA4, TAB1, OR10H3, TNP2, SCMH1, HSFX2,
PFKL, RBPJL, SLC34A1, PEDS1, SGCD, COL4A3, CD177, KCNA1, OR2B6, HUNK, SLC9A3, ADGB, MYH2, CELSR2, ADGRF1, PPARGC1B, ZNF613, ANP32D, TRIT1, LBX1, KLK5, CYB5R3, LMTK2, EPHA4, MAGEB4,
CEACAM8, DGKE, FNBP1L, HID1, RUSF1, DLX5, CDH20, CD320, PCLO, GPR45, LAMB4, HAGH, LPAR4, SUSD5, WDR77, CD9, RIMS2, CREBL2, GNG3, ADIPOR1, CACNA1C, GPR85, HRK, OMD, N4BP3,
TEX12, FKBP4, WASF1, MN1, PPARA, FGF8, TAS2R3, DENND2D, EN1, TRDMT1, RHBDL1, PGAP1, PGAP6, DGKA, LGALS13, KCNH1, EYA1, YPEL5, FAM149B1, HSD17B10, FAM149A, PGLYRP1, NACA2, ADAMTS20, FPR3,
SIX2, MROH9, KNL1, FZD10, AP3S2, IGSF6, CCDC121, IQCE, TCN2, PTPRN2, SLC5A12, ECM2, HTR7, ELOA2, GJA8, GNA15, GNB1, PODNL1, CENPS-CORT, SPARC, ZNF234, GPR25, PECAM1, ANTXR1, LDOC1,
SIX3, FLT1, ACP3

Decreased expression (367):
TIMM9, NFKBIA, MYC, CDKN1B, CDK7, DDIT4, IER3, ZW10, DUSP6, TRIB1, SUV39H1, PIK3R4, KDM3A, KHDC4, TRIB3, RFC2, CASP3, NUP85, GDF15, ID2, CEBPA, YTHDF1, RPP38, TXLNA, PCNA,
DNM1L, TCTN1, LBR, NUP62, HERPUD1, KEAP1, FABP5, HEATR1, HMGCS1, LDHD, TOP2A, FASTKD5, ZBTB35, SLC7A5, INPP1, PLEKHJ1, KLHL21, GGNBP2, ABCF3, TGFBR2, POLR2I, SCAF8, ST6GALNAC2, ANKRD10, AKAP8,
UTP3, TUBB6, EAPP, ZBTB11, PIP4K2B, PPP2R3C, C5, NT5DC2, DCK, ATP1B1, TM9SF3, TWF2, CRK, MAT2A, TEFM, EIF5, MAP3K4, MELK, MAP7, GABPB1, ABL1, CGRRF1, CYTH1, TBP, RNF167,
RNMT, PRPF38B, MRPL18, SPAG4, WEE1, CHERP, JMJD6, CD58, ZCCHC8, NUP43, MIS12, TES, RNF103, GLOD4, BCL10, ATMIN, CEMIP2, ANKRD17, PPP1R8, BTBD3, TXNRD1, UGT2B28, SDHAF1, POLG2, ADO,
COPB1, NCK1, GNAS, FGFR4, SS18L2, TRAPPC3, CDKN2A, NENF, TBPL1, IER2, RPL36AL, CTR9, TCP1, TATDN2, SMG8, CDK1, MRPL46, SACM1L, LAMTOR3, NUP153, GOLT1B, EIF2AK3, FOSL1, PPM1D, KRT10,
MVP, ZMIZ1, SRC, TBC1D10C, TLE1, NUP54, TMEM248, GMFB, AARS1, MFAP1, XPO1, OXSM, BUD23, ZNF318, AURKA, ADNP, SRP54, RNASE7, PUF60, INTS3, THAP11, COASY, TICAM1, SLC35A1, HOXA5,
CHSY1, CDKN2AIP, WDR37, MAPK6, PTCD3, BATF3, TBC1D3G, HTD2, ZNF146, EEIG1, HSPA2, SUCO, ARID4B, C2CD5, ZBED5, FRYL, ZBTB24, MED6, TESC, NRBF2, SLC25A46, MED23, SAP30BP, CCNA2, PRDX1,
HDAC1, CASC3, SREK1, NUP98, TSKU, PRKCD, SUZ12, SPPL2A, CCNE1, IPO7, WDR43, CWC25, TBCB, PSRC1, KIF14, LASP1, BCOR, ZNF217, YTHDC1, SETD5, EIF3I, SDF2, GFPT1, HMGCR, MSH6,
COX6B1, GNL3, CLTC, VPS4B, PLP1, ASXL1, TIPIN, SLC19A2, PPID, CEBPG, RBM14-RBM4, WTAP, FUT8, TM9SF2, SEC16A, ZDHHC6, SBNO1, HSPA14, SOX9, CLDN4, UQCR10, SLC27A2, TMEM267, SEC24A, CEP76,
SLC33A1, BMP4, CSF3, NOP56, CSTF1, SLC25A44, JARID2, VEZF1, AK6, SIRT1, PSMC6, ABCC2, PELO, PSMD12, ZNF107, WDR82, IMPA1, HSD17B11, ZNF518A, MAGT1, VCPKMT, MPHOSPH10, MARCKSL1, RABGEF1, LSM2,
RBM15, KAT2A, HMGCS2, GALK1, ZFYVE16, RPS6KB1, ITGB3BP, MSTO1, TIMM13, TUBB4A, KCTD2, MAVS, TMEM39A, POLR2B, PSMD10, MGA, CYB5R5, MRM3, TTC4, DCPH1, STX16, ZNF207, AZGP1, G3BP1, ISG20L2,
UTP11, MTMR4, MAK16, SNIP1, KDM5A, ARPP19, SRSF10, NME6, NIT1, TCERG1, CSTF3, ZNF143, GTF2H5, TARBP1, SF3B5, ARMCX6, MAP4K4, GTF2B, CDC42EP4, CDC6, RYR1, FBL, BMAL1, MPC1, PRPF4,
PAQR6, U2SURP, UTP6, IQGAP2, TM2D3, POLE2, EBLN2, CRBN, RIOK2, SNX5, YME1L1, AAR2, RBM15B, GDF9, SGTA, MKNK2, RPL36, ODAM, SYNRG, DHRS2, UBA6, FXYD1, SEC24B, DNAAF2, EML4,
PTS, TTI1, USP8, IGFLR1, FAM3C, MACF1, NRIP1, AKAP10, NOL11, LIF, CDKN1C, RNF34, TMEM33, MRPS17, DENND4B, TOMM70, SERTAD3, SNRPE, DKK1, PUM1, SRSF2, FBXL12, MRPS7, GEMIN2, PUM2,
UBE4A, COG7, RFX7, SETX, PRPF3, FAT1, CDK2AP2, PLCXD1, TSC1, CNN1, RBM39, USP1, RNF4, MRPS35, PSMB1, TNFRSF10B, CRLF3

Gene list: CRCGN011_HEPG2_24H:C19
mitoxantrone 20.0 um perturbation at 24 h in HEPG2 (Carcinogenome)
